Set: IL6-SKBR3
Species: Homo sapiens
Database: Enrichr library LINCS L1000 Ligand Perturbations
Set type: genes differentially expressed after treatment with a ligand
Resource: https://clue.io/

Up-regulated or higher (144):
ACKR3, AHR, AMIGO2, AREG, ATF3, BAG3, BCL3, BCL6, BHLHE40, BTG2, BTN3A2, BTN3A3, C1R, C1S, CADM1, CCL2, CCN1, CCN2, CD14, CD163, CD55, CD93, CDKN1A, CEBPD, CEMIP,
CEMIP2, CFB, CFI, CHI3L1, CREM, CSGALNACT1, CSTA, CTSS, DDX3Y, DNAJB1, DRAM1, DSE, DUSP5, DYRK3, EGR1, EGR2, EGR3, EIF1AY, EMP1, EPAS1, ETS2, FHL2, FLRT3, FOS, FOSB,
FOSL2, GADD45B, GBP1, GBP2, GJA1, GLRX, GLUL, GPRC5A, HBEGF, HEBP1, HEY1, HLA-DPA1, HOPX, HSPA6, ICAM1, IFI16, IFI27, IFITM1, IFITM2, IFITM3, IL4R, JUN, JUNB, KDM5D, KLF4,
KRT14, LAMC2, LAMP5, LDLR, LPAR6, LTF, MAFF, MAN1C1, MBNL2, MCL1, MIR22HG, NAMPT, NDRG1, NFIL3, NNMT, NOTCH1, NR4A1, NR4A2, NRIP1, OSMR, PAPSS2, PCDH9, PDE4B, PFKFB3, PHLDA1,
PLAU, PMP22, PRKCQ, PRSS23, PSMB8, PSMB9, PTN, PTP4A1, PTPN12, PTPRE, RGCC, RGS16, RHOBTB3, RNF167, S100A2, SERPINA1, SERPINA3, SERPINB1, SGK1, SIK1, SLC2A3, SLC39A14, SOCS3, SOD2, SOX4,
SOX9, SRGN, STAT3, STC1, STOM, SUSD6, TAP1, TCIM, TGFBI, TGFBR2, THBD, TIPARP, TM4SF1, TOX, TRD, TRDV3, TRIB1, VAV3, ZFP36

Down-regulated or lower (156):
TUBA4A, SNRNP25, CRABP2, HMGCS2, RAD9A, EDN1, H2BC8, AMFR, SRD5A1, C2CD2, CKS2, MFAP5, SEPTIN11, COX7B, ALCAM, ANXA4, MMP7, ALDH3B2, AKR1B10, CALML5, CX3CR1, IPO13, ARHGAP15, SLC1A4, TUBB,
TMSB15A, PRKACB, NDFIP1, ACOT7, FGFR3, KLK11, DHRS2, MFAP2, MFAP4, GABRP, GULP1, WNT5B, NIBAN1, NT5DC2, CPT1A, TPSAB1, CASP10, CDK2AP2, MAD2L1, PP14571, PIN1, DBN1, TCF4, DUSP14, MAGEH1,
PLN, USP10, CRISP3, FRZB, S100P, IGHM, HMG20B, HDAC9, PURA, TRIP13, HERPUD1, COG7, PCGF2, CXCL12, DDHD2, SPDEF, PDIA3, FAM13B, MARCHF6, FA2H, DMD, MYH10, TPD52L1, NAP1L2, SYNGR3,
RUNX1T1, ISYNA1, ADH1B, NAAA, NR2F2, PEX11A, ASMTL, ANXA6, EIF1AX, CXCL8, RRAS, CNN1, PIK3C2B, PRR7, FHL1, CDH2, C1orf54, STK26, VDAC3, IL2RG, EPHA3, RAB3B, UCP2, MRPL49, PPP1CB,
ATP2A3, UBA1, SLC24A3, RTN3, BEX1, ITGA8, TIMP2, HIRA, GUCY1A1, RASGRP2, TOB1, NAP1L3, IGHD, MSH2, FAM117A, CYP1B1, KANK2, AKAP7, AP1S1, SRSF7, STRA13, NQO1, GALNT7, ITGB1BP1, MFAP3L,
TXNDC9, RIPOR2, DTL, MS4A1, CCND1, ACP2, FGF13, SEPTIN6, SPINT2, SYNGR2, NDN, RALB, G6PC3, MAP1A, RGS5, GINS2, DKK1, GALNT12, RAD23B, H1-2, DUT, MAGED1, EID1, FLNB, IGLV3-19,
CPVL, TSC22D3, PLPP1, DLST, RFC5, TXNIP
